GR79236
Homo sapiens, Harmonizome dataset DeepCoverMOA Drug Mechanisms of Action

Link: https://pubchem.ncbi.nlm.nih.gov/compound/9884817
Set type: drug perturbation
Association: gene-small molecule associations by differential expression of gene following small molecule perturbation
Measurement: protein expression by mass spectrometry

High expression (99):
- COL17A1 (collagen type XVII alpha 1 chain)
- UBE2C (ubiquitin conjugating enzyme E2 C)
- PSRC1 (proline and serine rich coiled-coil 1)
- B2M (beta-2-microglobulin)
- TTLL4 (tubulin tyrosine ligase like 4)
- CCNB1 (cyclin B1)
- PTTG1 (PTTG1 regulator of sister chromatid separation, securin)
- PCLAF (PCNA clamp associated factor)
- CDC20 (cell division cycle 20)
- ZNF341 (zinc finger protein 341)
- PLK1 (polo like kinase 1)
- TOP2A (DNA topoisomerase II alpha)
- IFI30 (IFI30 lysosomal thiol reductase)
- RRM2 (ribonucleotide reductase regulatory subunit M2)
- SHCBP1 (SHC binding and spindle associated 1)
- ZNF532 (zinc finger protein 532)
- CCNA1 (cyclin A1)
- CDCA2 (cell division cycle associated 2)
- CCNB2 (cyclin B2)
- BUB1 (BUB1 mitotic checkpoint serine/threonine kinase)
- CLSPN (claspin)
- ANLN (anillin, actin binding protein)
- CDC6 (cell division cycle 6)
- DLGAP5 (DLG associated protein 5)
- SACK1D (scaffolding CK1 anchoring protein D)
- RAD51AP1 (RAD51 associated protein 1)
- CCNA2 (cyclin A2)
- FAM111B (FAM111 trypsin like peptidase B)
- TK1 (thymidine kinase 1)
- TTK (TTK protein kinase)
- RAD54B (RAD54 homolog B)
- AURKA (aurora kinase A)
- KNSTRN (kinetochore localized astrin (SPAG5) binding protein)
- KIF20A (kinesin family member 20A)
- DTL (denticleless E3 ubiquitin protein ligase adapter)
- KPNA2 (karyopherin subunit alpha 2)
- SKP2 (S-phase kinase associated protein 2)
- UBE2T (ubiquitin conjugating enzyme E2 T)
- BIRC5 (baculoviral IAP repeat containing 5)
- FBXO5 (F-box protein 5)
- JPT1 (Jupiter microtubule associated homolog 1)
- EXO1 (exonuclease 1)
- DONSON (DNA replication fork stabilization factor DONSON)
- DNAH5 (dynein axonemal heavy chain 5)
- GTSE1 (G2 and S-phase expressed 1)
- CDKN3 (cyclin dependent kinase inhibitor 3)
- SCARA3 (scavenger receptor class A member 3)
- PRR11 (proline rich 11)
- NEK2 (NIMA related kinase 2)
- ARHGAP11A (Rho GTPase activating protein 11A)
- ASPM (assembly factor for spindle microtubules)
- PBK (PDZ binding kinase)
- AURKB (aurora kinase B)
- GMNN (geminin DNA replication inhibitor)
- LRR1 (leucine rich repeat protein 1)
- DNA2 (DNA replication helicase/nuclease 2)
- KIF22 (kinesin family member 22)
- SGO2 (shugoshin 2)
- MIS18BP1 (MIS18 binding protein 1)
- PTPN18 (protein tyrosine phosphatase non-receptor type 18)
- ESPL1 (extra spindle pole bodies like 1, separase)
- DEPDC1B (DEP domain containing 1B)
- PTMA (prothymosin alpha)
- CKS2 (CDC28 protein kinase regulatory subunit 2)
- CENPE (centromere protein E)
- KNL1 (kinetochore scaffold 1)
- CDCA8 (cell division cycle associated 8)
- DEPDC1 (DEP domain containing 1)
- SUV39H1 (SUV39H1 histone lysine methyltransferase)
- SPC24 (SPC24 component of NDC80 kinetochore complex)
- G2E3 (G2/M-phase specific E3 ubiquitin protein ligase)
- HMMR (hyaluronan mediated motility receptor)
- MYBL2 (MYB proto-oncogene like 2)
- UBE2S (ubiquitin conjugating enzyme E2 S)
- SGK3 (serum/glucocorticoid regulated kinase family member 3)
- CDCA5 (cell division cycle associated 5)
- CCNE2 (cyclin E2)
- KIF20B (kinesin family member 20B)
- KIF11 (kinesin family member 11)
- CCDC138 (coiled-coil domain containing 138)
- NR4A1 (nuclear receptor subfamily 4 group A member 1)
- TPX2 (TPX2 microtubule nucleation factor)
- KIF2C (kinesin family member 2C)
- CDC25B (cell division cycle 25B)
- SKA3 (spindle and kinetochore associated complex subunit 3)
- ECT2 (epithelial cell transforming 2)
- NDC80 (NDC80 kinetochore complex component)
- WDR76 (WD repeat domain 76)
- FLCN (folliculin)
- UHRF1 (ubiquitin like with PHD and ring finger domains 1)
- MCM10 (minichromosome maintenance 10 replication initiation factor)
- SPDL1 (spindle apparatus coiled-coil protein 1)
- C5orf34 (chromosome 5 open reading frame 34)
- INCENP (inner centromere protein)
- ARHGEF39 (Rho guanine nucleotide exchange factor 39)
- RAD51 (RAD51 recombinase)
- KIFC1 (kinesin family member C1)
- KIF1B (kinesin family member 1B)
- SAPCD2 (suppressor APC domain containing 2)

Low expression (99):
- C7 (complement C7)
- PIP (prolactin induced protein)
- SBSN (suprabasin)
- AZGP1 (alpha-2-glycoprotein 1, zinc-binding)
- COL2A1 (collagen type II alpha 1 chain)
- COL1A2 (collagen type I alpha 2 chain)
- PROS1 (protein S)
- FAM110A (family with sequence similarity 110 member A)
- ZG16B (zymogen granule protein 16B)
- PCDHGA10 (protocadherin gamma subfamily A, 10)
- ANKS6 (ankyrin repeat and sterile alpha motif domain containing 6)
- FBN3 (fibrillin 3)
- TM7SF2 (transmembrane 7 superfamily member 2)
- PLEKHG1 (pleckstrin homology and RhoGEF domain containing G1)
- SLC49A4 (solute carrier family 49 member 4)
- ABHD17C (abhydrolase domain containing 17C, depalmitoylase)
- SERPINE1 (serpin family E member 1)
- AGPAT4 (1-acylglycerol-3-phosphate O-acyltransferase 4)
- COL1A1 (collagen type I alpha 1 chain)
- GDF15 (growth differentiation factor 15)
- CES2 (carboxylesterase 2)
- ZNF444 (zinc finger protein 444)
- LRP10 (LDL receptor related protein 10)
- COL5A1 (collagen type V alpha 1 chain)
- CDKN1B (cyclin dependent kinase inhibitor 1B)
- F2 (coagulation factor II, thrombin)
- DUSP5 (dual specificity phosphatase 5)
- DNAH2 (dynein axonemal heavy chain 2)
- NDRG1 (N-myc downstream regulated 1)
- LYST (lysosomal trafficking regulator)
- B3GNT3 (UDP-GlcNAc:betaGal beta-1,3-N-acetylglucosaminyltransferase 3)
- CDKN1A (cyclin dependent kinase inhibitor 1A)
- GJB3 (gap junction protein beta 3)
- MYH16 (myosin heavy chain 16)
- C1QTNF3 (C1q and TNF related 3)
- NIPA1 (NIPA magnesium transporter 1)
- PMS1 (PMS1 homolog 1, mismatch repair system component)
- RNASE4 (ribonuclease A family member 4)
- TACSTD2 (tumor associated calcium signal transducer 2)
- MAP2 (microtubule associated protein 2)
- ABHD3 (abhydrolase domain containing 3, phospholipase)
- APOB (apolipoprotein B)
- SLC7A11 (solute carrier family 7 member 11)
- NCAM1 (neural cell adhesion molecule 1)
- COL14A1 (collagen type XIV alpha 1 chain)
- SLC67A1 (solute carrier family 67 member 1)
- ICAM5 (intercellular adhesion molecule 5)
- SERPINB8 (serpin family B member 8)
- HTD2 (hydroxyacyl-thioester dehydratase type 2)
- F10 (coagulation factor X)
- IGSF8 (immunoglobulin superfamily member 8)
- PLCB4 (phospholipase C beta 4)
- DIXDC1 (DIX domain containing 1)
- F5 (coagulation factor V)
- GLRX (glutaredoxin)
- PLCD1 (phospholipase C delta 1)
- ADGRG1 (adhesion G protein-coupled receptor G1)
- MYH15 (myosin heavy chain 15)
- LRRC49 (leucine rich repeat containing 49)
- CYP4F11 (cytochrome P450 family 4 subfamily F member 11)
- C5 (complement C5)
- SYTL1 (synaptotagmin like 1)
- PLEK (pleckstrin)
- SCNN1A (sodium channel epithelial 1 subunit alpha)
- C18orf32 (chromosome 18 open reading frame 32)
- HGFAC (HGF activator)
- TP53I3 (tumor protein p53 inducible protein 3)
- FBXL2 (F-box and leucine rich repeat protein 2)
- TIMP3 (TIMP metallopeptidase inhibitor 3)
- LAMB2 (laminin subunit beta 2)
- MAP1B (microtubule associated protein 1B)
- TMC4 (transmembrane channel like 4)
- L1RE1
- TEP1 (telomerase associated protein 1)
- FTL (ferritin light chain)
- HSD17B7 (hydroxysteroid 17-beta dehydrogenase 7)
- LCP1 (lymphocyte cytosolic protein 1)
- IGFBP6 (insulin like growth factor binding protein 6)
- FBXL20 (F-box and leucine rich repeat protein 20)
- COQ8A (coenzyme Q8A)
- AHNAK2 (AHNAK nucleoprotein 2)
- FTH1 (ferritin heavy chain 1)
- HMGCR (3-hydroxy-3-methylglutaryl-CoA reductase)
- RAP1B (RAP1B, member of RAS oncogene family)
- IGFBP3 (insulin like growth factor binding protein 3)
- INHBA (inhibin subunit beta A)
- TMEM64 (transmembrane protein 64)
- TNFRSF10B (TNF receptor superfamily member 10b)
- RANBP17 (RAN binding protein 17)
- BDNF (brain derived neurotrophic factor)
- UGCG (UDP-glucose ceramide glucosyltransferase)
- KLK7 (kallikrein related peptidase 7)
- MCTP2 (multiple C2 and transmembrane domain containing 2)
- RHBDF1 (rhomboid 5 homolog 1)
- PGPEP1 (pyroglutamyl-peptidase I)
- AAMDC (adipogenesis associated Mth938 domain containing)
- PHAF1 (phagophore assembly factor 1)
- PLSCR3 (phospholipid scramblase 3)
- GDPGP1 (GDP-D-glucose phosphorylase 1)
